Set: PPARG OE MOUSE GSE10192 CREEDSID GENE 2731
Species: Mus musculus
Database: Enrichr library TF Perturbations Followed by Expression
Study: GSE10192
Set type: genes differentially expressed after knockdown, knockout, mutation or overexpression of the named gene
Resource: http://www.ncbi.nlm.nih.gov/geo/

Up-regulated or higher (269):
A4galt, Abhd3, Abhd6, Abi3bp, Acaa2, Acadm, Acot1, Acot7, Acsbg1, Acta1, Actg2, Actr3b, Acy3, Acyp2, Adam8, Adcy7, Adgrf5, Adgrg6, ADH1A, Adipoq, Aff3, Agt, Alcam, Angpt1, Angptl4,
Aoc3, Aqp1, Arhgap18, Arhgap44, Aspn, Astn1, Atoh8, Bdnf, Bhlhb9, Bnip3, Calhm5, Calml4, Capn6, Cav1, Cavin2, Ccdc136, Ccl17, Ccnf, Cd151, Cd244a, Cd24a, Cdc42ep2, Cdhr1, Cdk2ap2, Cdsn,
Cebpa, Cenps, Chst1, Chst7, Cisd3, Cldn1, Cldn15, Col3a1, Comp, Crybg1, Csad, Csrp2, Ctnnal1, Cxcr4, Cxxc5, Dcaf10, Ddah1, Ddit4l, Dgat2, Dio3os, Dmp1, Dpep1, Dusp22, Echdc2, Elfn1,
Enpep, Epas1, Ephx2, Eya4, Fabp4, Fah, Fam117a, Fetub, Fgfrl1, Fhl1, Fhod3, Filip1l, Fmn1, Foxa1, Foxc1, Foxred2, Frzb, G0s2, Gale, Galnt18, Gas2, Ggh, Gjb4, Glul, Gmds,
Gpd1l, Gper1, Gprin3, Gpsm2, Grk5, GVINP1, Gzmb, Hdac6, Hoxc13, Hrct1, Hsd11b1, Hsdl2, Hspa1a, Hspa1b, Ift74, Igf1, Igf2bp2, Il1rn, Irak2, Itih2, Itm2a, Kank3, Kif16b, Klf4, Kng1,
Lims2, Lpl, Lrp5, Lrrn3, Lurap1l, Man1c1, Map3k5, Mapkapk3, Ebf3, Mcam, Mcub, Mest, Mfap3l, Mfap5, Mgp, Mgst2, Mgst3, Mknk2, Mme, Mmp3, Mms22l, Mrgprf, Mrps6, Msra, Msx2,
Mtus1, Mvb12b, Myl1, Naalad2, Necap2, Net1, Nipal1, Nipsnap1, Npnt, Nr1h3, Nr2f1, Nr3c2, Nrn1, Ociad2, Ogfod3, Id3, Orm1, Otor, P3h2, Pappa, Paqr4, Parp16, Pde3b, Pex10, Pgd,
Phf13, Pink1, Pkia, Pkp2, Pla2g7, Plin2, Plin4, Ccn3, Pnpo, Pparg, Ppm1l, Ppp1r13b, Ppp1r3c, Prdm16, Prelp, Prkag2, Procr, Prr5, Ptgfr, Pgf, Ptgs1, Ptn, Ptpn3, Tns1, Rab39b, Rab9,
Rabgap1l, Rap1gap2, Rarres2, Rassf6, Reep6, Rgcc, Rgs4, Rom1, Rspo2, Rspo3, Rtkn2, Rtn2, Rtn4rl1, S100a1, S100a3, Sbsn, Sema3c, Septin6, Sertad4, Sgms2, Sh3yl1, Shroom4, Sirt1, Slc12a7, Slc18b1,
Slc22a2, Slpi, Smad6, Smoc2, Snai2, Sorbs1, Sorcs2, Sparcl1, Spdyaos, Srsf4, St6gal1, Styxl2, Sulf2, Suox, Syne3, Tagln, Tcf7l1, Tdrd7, Tesk2, Thbs2, Tlcd2, Tle1, Tmem134, Tmem37, Tmem53,
Tmem86a, Tmprss11f, Tnfaip8l1, Tnfrsf21, Tnfsf11, Tpm2, TRA, Trim32, Tspan12, Tspan5, Ttyh3, Twf2, Ucp2, Upp1, Vamp5, Vnn1, Zc2hc1a, Zfpm2

Down-regulated or lower (237):
Acad11, Ackr3, Adam12, Adam19, Adamts12, Adamts4, Adcy3, Adgrg2, Afap1l2, Afp, Aga, Ahnak2, Ahr, Ak3, Alpl, Ampd3, Angpt4, Ankrd6, Ap1g2, Aqp5, Arglu1, Arhgap24, Arl4c, Artn, Asgr1,
B2m, B3gnt9, Bdkrb1, Bmp1, Bst2, Cbln1, Ccn4, Cdh2, Cdyl2, Cebpb, Cemip, Cercam, Cfh, Ch25h, Chst11, Chst8, Clec11a, Cnr1, Col11a1, Col7a1, Col8a1, Cp, Cpa6, Cpeb1, Cpne2,
Cxcl1, Cyp7b1, Dapk1, Dapk2, Dhtkd1, Dnm3os, Dpysl3, Dusp4, Dusp6, E2f8, Ebp, Eda2r, Efnb2, Egr1, Egr2, Elovl4, Emb, Epha3, Ereg, F2r, Fap, Farp2, Fbln2, Fbn2, Fgf2,
Fmod, Fos, Fosb, Frmd6, Frrs1, Gask1b, Gcnt1, Rgs16, Gdnf, Gpc4, Gpr176, Gpr39, Grb10, Grem1, Gria3, Gsdmd, Gstt1, H2bc4, Has2, Hbegf, Hes1, Hmox1, Hs6st2, Htatip2, Ibsp,
Ier2, Ier3, Ifi27, Il11, Il12a, Il1f10, Il6, Inhba, Insc, Itga9, Junb, Kcnk2, Kctd11, Khdrbs3, Kif26b, Lama1, Lama4, Lif, Lifr, Limch1, Lpin3, Lrp4, Ltc4s, Lyplal1, Magi2, Malat1,
Manba, Mdga1, Meak7, Megf10, Megf6, Mmp13, Mmp2, Myh10, Ndnf, Ndrg4, Neat1, Nfe2l2, Nfkbiz, Ngf, Niban3, Nid2, Nlrc5, Nme4, Nmnat2, Nop58, Nrep, Nrg1, Nt5dc2, Olfm1, Olfml2b,
P2ry2, P4htm, Panx3, Pcdhb5, Pcdhb7, Pdgfd, Pdgfrl, Pfkfb4, Phlda1, Pla1a, Pla2g4a, Plagl1, Plat, Plce1, Plcxd2, Plekhg4, Plpp6, Pltp, Poglut2, Porcn, Postn, Prxl2b, Psmb8, Psmb9, Ptgs2,
Pth1r, Ptprd, PTPRVP, Ptx3, Rasl11a, Rbms3, Rcan1, Retreg1, Rftn1, Rhbdd1, Rhob, Rtn4rl2, S1pr1, Scn2a, Sdc1, Sec14l2, Sema4c, Serpinb2, Sipa1l2, Slc20a1, Slc20a2, Slc41a2, Slc4a7, Slc66a3, Slc7a7,
Slco3a1, Slit3, Smim3, Snord89, Socs2, Socs3, Sox9, Sphk1, Srpx, Stc2, Steap1, Ston2, Syt13, Tbx3, Tcn2, Tenm4, Tet2, Tiparp, Tmem117, Tmem176a, Tmem176b, Tmem18, Tmem45a, Tnc, Tnfrsf19,
Tnn, Tsku, Ttc12, Ttc9, Vgf, Wif1, Wnt10a, Wnt4, Zdhhc24, Zhx2, Zswim6
